# VWDE

Organism: Homo sapiens
Source: CM4AI KOLF21J CRISPRi Gene Perturbation Atlas, Harmonizome

Up-regulated genes (280):
TMEM132E, ANAPC13, ELF1, NPM1, ST6GALNAC2, ACSM1, DAO, ACOT4, ITK, GDF6, CYP2C8, TLR1, ERAP2, SHOC2, BSX, SERINC1, MAS1, PRR4, SYT15B, HBA1, PTMA, S100Z, CRH, KASH5, CNEP1R1,
ANKRD33, BTBD19, MRPS15, CABP7, MAGEA2B, FCMR, CKM, OPALIN, SLC8A1, ATP6AP2, HCRT, ZDHHC16, GORASP1, SUMO2, C13orf46, AQP7, SPRED3, SMCO1, CETP, CDKL4, LRRIQ3, SH2D1B, LMX1B, TEX19, GFI1,
NPNT, SP6, ATP6V1B1, GIGYF2, HEATR9, FADS6, NPBWR1, SLC6A2, COQ2, DEFB134, TMEM253, LDAF1, SH2D6, EEF1G, F2RL2, MAJIN, MAGEE1, TNNI2, ZNF662, NPSR1, BEX3, RWDD1, SLC28A1, PADI6, UNC5CL,
PRSS53, DNASE2B, SPHK1, PXDC1, CCDC169, RNF187, INPP5F, TM4SF20, ZC3H3, MAB21L1, TMPRSS3, KCNA7, FGR, SMCO3, FCRLB, CEP104, ALB, SHD, GGT5, CFI, RNASE11, OR5A2, H2AC1, PSMD4, HBB,
PTGS2, NRROS, OR52A5, AEN, PDCD1LG2, DENR, SLC12A5, CD160, CREB3, NCCRP1, RPL8, EHF, ITGA8, ANAPC7, LARGE1, NUDT22, OGFOD3, NFATC2, THRSP, CDKN2B, ALPK2, PRRT1, B3GNT6, TUBA4B, HMGCLL1,
OTULINL, CALR3, GCLM, QRICH2, TNFRSF18, KHDC3L, SCGB1A1, GMFG, SPX, TEX29, PASD1, VCX, SEC22C, ARHGAP40, SOX21, AHSA1, SIK1, HLA-G, KRTAP5-11, MAPKBP1, SET, CD96, RANBP10, CD1C, NLRP14,
MYO16, PF4V1, EIF2AK4, SLC8A3, ERVFRD-1, TMEM236, WFDC10A, PECAM1, TM4SF19, DBH, ADCY4, LHX2, TMBIM4, MORF4L1, SCIN, TNFSF4, KLF8, TPRX1, ZNFX1, CFAP97D2, OR56B1, SFTA2, SLC25A34, HFM1, WDR88,
GJB3, PTPN7, AGXT2, ERICH3, TRAF5, UHRF2, CASD1, NT5M, A1CF, HSD17B13, ADRA1B, BTNL9, C11orf42, FGF7, KIF20A, GALP, CLEC1A, NAPSA, OXGR1, NBPF12, CNR2, ARL5C, PHB1, CACNA1F, GPR183,
UBA7, CFAP184, SPDYC, METTL5, SPMIP9, KDELR3, KCNJ8, CCDC177, KCNK15, KLHL1, AMHR2, IL9R, ZC3H11B, ANO9, CYP4A11, TAPBPL, HTRA2, GIMAP8, ZAR1, TEX101, OR52N2, SYTL4, B9D1, SAFB, TMEM217,
SMIM38, CELF3, WSB1, LRRC43, ZHX3, GOLGA8K, GPR151, ERAP1, SIX6, S100B, RNF10, TPTE, VXN, IGFBP2, AWAT1, BGN, TTPA, SCNN1G, SLCO2B1, TNS2, DNAJC7, ATP1A4, MGP, NPAT, IL17B,
CMPK2, GUCY2F, SYCE3, RPL18, TNFSF10, RAMACL, RUFY4, TMCO5A, KRT13, TRPA1, MRC1, RBM44, GJB4, HTR2A, SPTBN5, NSG2, EGR2, CER1, SLC9A2, SPAG6, CIBAR2, ZIC4, CFAP45, MDH1, TDRD9,
GPR179, PSD2, MYH15, ISL2, SSTR1
